Gene list: CPC014 HCC515 6H-s1170-10.0
Species: Homo sapiens
Database: Enrichr library LINCS L1000 Chem Pert
Set type: genes differentially expressed after treatment with a drug or compound
Resource: https://clue.io/

Up-regulated or higher (37):
ADRA1A, ING1, DEFB1, DECR2, EBP, OAT, PPID, IGHM, CAPZA2, HBS1L, NR0B2, NCK2, INF2, MSX1, NR0B1, ATP8B2, ATP2C1, AMZ2, CRB1, NTRK2, SHTN1, RASGRF1, IL16, PROM1, MYO1F,
DUSP3, GUF1, NPM1, HUS1, AOX1, ABHD2, COX5A, KCNK7, PPP1R14B, COLGALT2, KCNQ1, NPM3

Down-regulated or lower (46):
ABCA5, ABCA6, AFF1, AKR1B1, ALX3, AMACR, ARHGAP33, ARHGAP35, ASMT, ATP2C1, ATP6V0C, ATRAID, BCR, BHLHE40, CACNA1I, CARMIL1, CDC40, CENPS, CEP83, CTTN, EED, EN1, FAM149B1, FAM153A, FPGS,
FTSJ1, GRN, HLA-DOA, HNRNPAB, HNRNPL, HOMER2, ITFG2, LINC01565, MAPKBP1, MIR9-1HG, NALF1, NALF2, NIPSNAP1, PDE4DIP, PRAF2, PRPF18, RGS10, SH3BP5, SMNDC1, TCERG1, TNIP1
